Organism: Homo sapiens
Source: Harmonizome dataset Tahoe Therapeutics Tahoe 100M Perturbation Atlas
Set type: drug perturbation
Association: gene-drug perturbation associations by differential expression of gene following drug perturbation
Measurement: gene expression by RNA-seq

Increased expression (100):
STC1, TM4SF1, IGFBP3, GOLGA4, ITGA2, ATP13A3, VMP1, GAPDH, TMF1, WWTR1, AKAP9, MT2A, SIPA1L3, LRRFIP1, DLG1, EIF1, RASA2, ANKRD12, IGFBP7, RABGEF1, ELL2, MMAB, TMEM165, ERRFI1, HIPK2,
TOP2A, PRRC2C, TMEM41B, TMEM158, CSPP1, NKTR, SETD5, AP3B1, ERBIN, RARS1, VIM, DOCK5, GOSR1, HSP90AB1, SRSF11, CEP95, UBA6, SEC22A, KLHDC10, P4HB, ARID4B, PTBP3, PCMT1, SBF2, NGLY1,
NAV2, GOLGA2, GRID1, BNIP3, YES1, SMURF1, ZFC3H1, PRKRIP1, CALM1, NUFIP2, KMT2E, MBOAT2, SRRM1, FAM107B, PRPF40A, KIF1B, RHOA, AVL9, NPM1, CD109, CHD1, TPST1, TBC1D23, NCK1, DUSP6,
SPAG9, INTS10, SQLE, NFE2L1, YWHAE, CLMP, TNKS, PKN2, CA5B, MINDY2, RPS6KA5, KLF6, RB1CC1, RARS2, UACA, USP36, NPC1, SNX14, ZNF654, MTDH, SLC1A1, LIMS1, CDC27, MAPK8, VEGFA

Decreased expression (100):
FN1, COL6A3, CDH13, CXCL8, HSPA5, NDRG1, COL1A1, SERPINE1, SPOCK1, COL5A1, CADM1, MYH9, NALF1, TRIO, SPARC, FBN1, COL1A2, FNDC3B, SLC39A14, PLOD2, TPM4, SOD2, TGFBI, PSD3, F3,
ASPH, NAMPT, KCNMA1, LTBP1, TIMP3, SEMA5A, VCAN, CLIC4, CALR, CALD1, COL6A1, RBMS3, PKM, MAML2, CD44, GBE1, PRELID2, COL7A1, COL6A2, EGFR, POSTN, ADAM12, FLNA, PDE3A, EEF2,
IL6ST, AHNAK, LPP, LAMC1, CNTN5, PLEC, RUNX1, TRPS1, DPYD, GLIS3, PARP14, ROBO1, TMSB4X, IMMP2L, CANX, UBE2E2, IER3, ACTG1, IL6, RIGI, STAT1, FAT1, HNRNPA2B1, TPM1, GRB10,
ABI3BP, ICAM1, SQSTM1, APP, CSF1, EXOC4, FTH1, PTPRG, HSP90AA1, PFKFB4, TBL1XR1, PDE4D, EXT1, COL3A1, ZBTB20, MARCKS, PGK1, DST, FBXL7, DYNC1H1, SCD, ZFPM2, POTEF, STC2, BBS9

Set: Proglumide_HS-578T
Proglumide perturbation in HS-578T cell line (Tahoe Therapeutics)
